Organism: Homo sapiens
Source: Harmonizome dataset LINCS L1000 CMAP CRISPR Knockout Consensus Signatures
Set type: gene perturbation
Association: gene-gene associations by differential expression of gene A following perturbation of gene B
Measurement: gene expression by L1000 assay

Increased expression (250):
POLE2, DCXR, DCK, DLGAP5, RPA3, LMNB1, BIRC5, PRDX2, RPS4Y1, OLFM4, ITGAE, CCNA2, XIC, CDCA4, AKR7A2, SLC5A6, CASP10, RCN2, PTTG1, IKZF1, ARID4A, CDKN2C, NUCKS1, ALDH1A1, LSM2,
OIP5, THYN1, NUSAP1, HADHA, SSBP2, KIF20A, TFDP1, AMD1, TMEM38B, NMU, TMX1, COPS4, ACAT2, TMSB15A, SKIC8, RLIG1, TFPI, FAIM, NNMT, ITGB3BP, IMPA2, RARRES1, B3GNT1, GLUL, MAD2L1,
TRMT5, SDC2, TMEM106B, NRGN, S100A7, CDC42, NUP37, GTPBP8, CPVL, NEK2, LGALS13, ATF1, LSM5, DPYD, NR2F1, CSRP3, SEPHS1, EIF1AY, CETN2, THAP12, RRS1, ABHD10, FGFR3, ARL3, VBP1,
GINS1, DUT, HSD11B1, CDKN3, SPC25, ENO2, PPP2R3C, NRN1, MAP7, COMMD8, GEMIN2, SPTSSA, FBXO5, RPS5, RNASEH2A, TSPAN6, ASH2L, LEPR, RAD23B, SLC35A5, GCA, TMT1A, AMH, PPA2, ASF1A,
GGH, PBK, PLPBP, NTS, SIVA1, SLC4A4, CDC7, INSIG1, STMN1, MSMO1, NDUFB6, CDC20, HPF1, MMP12, CCNF, RANBP1, LBR, SELL, CEMIP, AKAP7, HMGB3, HMMR, AK4, HAT1, ATRAID,
COQ2, TDP1, NUDT21, SLC37A4, AGTR1, SET, ELOVL6, DEPDC1, SORD, TPGS2, IKBKE, C7, TMEM14B, PRIM1, KIF18B, MOCS2, CCNB2, AKR7A3, ANPEP, DBF4, RNASE6, DCLK1, HBB, IGFBP2, RNF138,
LYZ, CD200, PSRC1, RMI1, ECI2, MRPL42, EAPP, RACGAP1, GNG10, ESD, CDK1, CGRRF1, ALDOC, PLSCR3, C1orf174, OXA1L, DEK, YEATS4, AKAP8, RPRD1A, NSL1, DIRAS3, CDCA3, CDC45, TAF9B,
HMGN2, PIMREG, MNDA, SRGN, MDFIC, RUVBL1, GINS2, STOML2, FKBP5, ID4, STEAP1, ARL6IP1, LIG1, SEC23A, MED28, USP1, SLC25A15, SSX2IP, PARPBP, CXCL13, AURKA, SNRPD2, COMMD10, IFT52, TEX30,
SRP9, CXCL12, CHEK2, RNF130, CBR3, PSIP1, CD2, BARD1, UBE2S, S100A10, APIP, SCAMP1, HMGB2, NCAPD3, KIF15, NHS, KRCC1, SDHAF3, KLHL23, PEX2, MCM6, ITK, PTGER3, TMEM106C, NDN,
CD300A, TMPO, MAP2K6, MRPL20, UBE2E3, HS2ST1, LAGE3, TYROBP, H2AX, CENPX, ASNSD1, HMGB1, CD48, SLC27A5, ICMT, RBM3, SNRPG, GPR171, IFRD2, GCHFR, ASF1B, ADRA2A, ASPM, KLRB1, SELENOF

Decreased expression (242):
HSPA1A, CDKN1A, CRYAB, HSPB1, MVP, SERPINB2, HMOX1, HSPB8, CHAC1, DNAJB2, TUFT1, KRT14, PERP, SIK1, MGLL, RND3, TNFRSF10B, ECM1, TGFBI, ASS1, GADD45A, RTN2, APOD, RELB, GPNMB,
AMIGO2, RFTN1, IER5, SLC38A1, LGALS3BP, LAMC2, IGF2R, MYOF, SERPINE2, HSPA6, IFI27, TUBA4A, FTH1, GPRC5A, SLC2A6, MET, ZFP36L1, SGK1, DST, FN1, ACTA1, KLHL41, TFPI2, AHNAK2, DEPTOR,
NRCAM, IFI6, LAMB3, TNNC1, CKM, AMOTL2, MICAL1, PLK2, POLDIP2, SPRED2, KRT7, AZGP1, TIPARP, BIK, AKR1C2, NPC1, C3, MX1, IL32, TTN, KRT19, MYH9, FNDC3B, IRS2, TNIP1,
SCGB2A2, PKD1P1, CAPN3, PFKFB3, NEAT1, ATF3, S100A11, PPP1R15A, SWAP70, CX3CR1, STC2, BST2, SPATA20, BTG2, DUSP5, EPB41L3, SQSTM1, SLPI, EPS8L2, PXDC1, DOCK9, NIBAN1, MYC, PEG10, INAVA,
ZNF91, JAG1, TPD52L1, AKR1B1, CXCL2, LAMA3, H2BC12, ABLIM1, ZMAT3, L1CAM, CTSA, NDRG1, STK26, MYBPC1, STAT6, PLAAT3, PIP, ABCA1, SIRPA, KRT17, INPP4B, FHL2, HOMER3, EEF1A2, GSDME,
VEGFA, CCN2, PLXNB2, KDM5D, ABCG1, HSPA2, PDE4DIP, CLIP2, DDX3X, TNS3, SPOCK1, ITGB4, PDZK1IP1, ZC3H12A, SMURF1, NCOR2, IFITM1, TCTA, CYB5R1, NPIPA1, LRP4, MIR22HG, MYL2, TRIB3, G0S2,
TPM2, ACSL1, MYL1, SLC7A5, OLFML2A, PLOD3, AKAP9, ELF4, ISG20, MAP1LC3B, CD9, TENT5A, PPP1R3C, CARD10, OPTN, CCL20, IL1B, USP9X, CCN3, TNNC2, RRAGD, SLC18A1, CUX1, ACTC1, RRAGA,
OSBPL10, DNAJC2, RRBP1, MYO6, AKR1C1, DAB2, ARHGEF2, SLN, GPRC5B, ITGA3, CTSD, INHBA, RBPMS, PCP4, JUNB, SOX9, PPFIA1, IGFBP6, DUSP10, GALNT7, KLF6, USP47, TRIP6, DDIT3, TM4SF1,
SCGB2A1, GOLGB1, NFE2L1, TACC2, IFIT1, ALAS1, OXTR, HERPUD1, ABCC3, OFD1, H2BC5, GSTP1, ZDHHC6, PYCARD, HDLBP, HECA, ZKSCAN1, MAP7D1, FOSL2, EPHA2, PAK1, DIPK1A, VNN1, CFB, SULT1C2,
EXT1, ABHD4, PRSS23, NUPR1, AK1, TNFSF9, KLHL24, MITF, RABEP2, HSPA9, TNFAIP3, GALNT2, RAB9A, YTHDF1, CA2, MATN2, SUPV3L1

Set: CYP27B1
cytochrome P450, family 27, subfamily B, polypeptide 1. This gene encodes a member of the cytochrome P450 superfamily of enzymes. The cytochrome P450 proteins are monooxygenases which catalyze many reactions involved in drug metabolism and synthesis of cholesterol, steroids and other lipids. The protein encoded by this gene localizes to the inner mitochondrial membrane where it hydroxylates 25-hydroxyvitamin D3 at the 1alpha position. This reaction synthesizes 1alpha,25-dihydroxyvitamin D3, the active form of vitamin D3, which binds to the vitamin D receptor and regulates calcium metabolism. Thus this enzyme regulates the level of biologically active vitamin D and plays an important role in calcium homeostasis. Mutations in this gene can result in vitamin D-dependent rickets type I. [provided by RefSeq, Jul 2008] (NCBI Entrez Gene Database, 1594)
Link: https://ncbi.nlm.nih.gov/gene/1594
